Organism: Homo sapiens
Source: Harmonizome dataset NIBR DRUG-seq U2OS MoA Box Gene Expression Profiles
Set type: drug perturbation
Association: gene-drug perturbation associations by differential expression of gene following drug perturbation
Measurement: gene expression by RNA-seq

Increased expression (19):
- SAA4 (serum amyloid A4, constitutive)
- RPLP1 (ribosomal protein lateral stalk subunit P1)
- RPS14 (ribosomal protein S14)
- RPS29 (ribosomal protein S29)
- RPL38 (ribosomal protein L38)
- RPS21 (ribosomal protein S21)
- RPL35A (ribosomal protein L35a)
- FUOM (fucose mutarotase)
- MTLN (mitoregulin)
- SSNA1 (SS nuclear autoantigen 1)
- MCRIP1 (MAPK regulated corepressor interacting protein 1)
- RPS19 (ribosomal protein S19)
- COX8A (cytochrome c oxidase subunit 8A)
- NDUFA9 (NADH:ubiquinone oxidoreductase subunit A9)
- MT1E (metallothionein 1E)
- TFDP1 (transcription factor Dp-1)
- RPS27 (ribosomal protein S27)
- NOP16 (NOP16 nucleolar protein)
- FLOT1 (flotillin 1)

Decreased expression (3):
- LRRC37B (leucine rich repeat containing 37B)
- RAB5IF (RAB5 interacting factor)
- NPC2 (NPC intracellular cholesterol transporter 2)

Set: AB-73-SW45_0.1uM
Dose=0.1uM, Citalopram, 5-HT Reuptake Inhibitors targeting SLC6A4 (Novartis, 2771)
Link: https://pubchem.ncbi.nlm.nih.gov/compound/2771
